CPC001 HA1E 6H-sarmentogenin-10.0
Homo sapiens, Enrichr library LINCS L1000 Chem Pert

Set type: genes differentially expressed after treatment with a drug or compound
Resource: https://clue.io/

Up-regulated or higher (122):
- ITCH (itchy E3 ubiquitin protein ligase)
- NRF1 (nuclear respiratory factor 1)
- POLR1C (RNA polymerase I and III subunit C)
- DDX18 (DEAD-box helicase 18)
- APBB1 (amyloid beta precursor protein binding family B member 1)
- ARHGAP28 (Rho GTPase activating protein 28)
- INF2 (inverted formin 2)
- PPP1CA (protein phosphatase 1 catalytic subunit alpha)
- NR4A2 (nuclear receptor subfamily 4 group A member 2)
- NABP1 (nucleic acid binding protein 1)
- PC (pyruvate carboxylase)
- ATP5F1D (ATP synthase F1 subunit delta)
- PTPRF (protein tyrosine phosphatase receptor type F)
- ABCA6 (ATP binding cassette subfamily A member 6)
- UTP14A (UTP14A small subunit processome component)
- FGF5 (fibroblast growth factor 5)
- C11orf71 (chromosome 11 open reading frame 71)
- CEP72 (centrosomal protein 72)
- FAM149B1 (family with sequence similarity 149 member B1)
- DLEC1 (DLEC1 cilia and flagella associated protein)
- HNRNPAB (heterogeneous nuclear ribonucleoprotein A/B)
- KCTD5 (potassium channel tetramerization domain containing 5)
- OR2B2 (olfactory receptor family 2 subfamily B member 2)
- NQO2 (N-ribosyldihydronicotinamide:quinone dehydrogenase 2)
- ATP2B3 (ATPase plasma membrane Ca2+ transporting 3)
- EMC7 (ER membrane protein complex subunit 7)
- SH3BP5 (SH3 domain binding protein 5)
- PHKB (phosphorylase kinase regulatory subunit beta)
- ITM2B (integral membrane protein 2B)
- ARHGEF4 (Rho guanine nucleotide exchange factor 4)
- CHMP1B (charged multivesicular body protein 1B)
- CENPS (centromere protein S)
- TBC1D1 (TBC1 domain family member 1)
- RBPMS (RNA binding protein, mRNA processing factor)
- AQP1 (aquaporin 1 (Colton blood group))
- SOX11 (SRY-box transcription factor 11)
- ABCF2 (ATP binding cassette subfamily F member 2)
- CEP76 (centrosomal protein 76)
- AMDHD2 (amidohydrolase domain containing 2)
- ANP32A (acidic nuclear phosphoprotein 32 family member A)
- CYP2R1 (cytochrome P450 family 2 subfamily R member 1)
- ENDOU (endonuclease, poly(U) specific)
- PPP1R26 (protein phosphatase 1 regulatory subunit 26)
- FRY (FRY microtubule binding protein)
- ZXDC (ZXD family zinc finger C)
- CNPY2 (canopy FGF signaling regulator 2)
- ABCA5 (ATP binding cassette subfamily A member 5)
- RAD50 (RAD50 double strand break repair protein)
- DDX28 (DEAD-box helicase 28)
- NRTN (neurturin)
- WFDC8 (WAP four-disulfide core domain 8)
- FAM234B (family with sequence similarity 234 member B)
- ATP2B1 (ATPase plasma membrane Ca2+ transporting 1)
- APOO (apolipoprotein O)
- ITGB4 (integrin subunit beta 4)
- CLN8 (CLN8 transmembrane ER and ERGIC protein)
- RAD51C (RAD51 paralog C)
- DDB1 (damage specific DNA binding protein 1)
- CARMIL1 (capping protein regulator and myosin 1 linker 1)
- ARHGAP19 (Rho GTPase activating protein 19)
- XBP1 (X-box binding protein 1)
- PPP2R5D (protein phosphatase 2 regulatory subunit B'delta)
- DHRS7 (dehydrogenase/reductase 7)
- GTF2H2B (general transcription factor IIH subunit 2B (pseudogene))
- ALDH7A1 (aldehyde dehydrogenase 7 family member A1)
- EIF4E (eukaryotic translation initiation factor 4E)
- UBE2C (ubiquitin conjugating enzyme E2 C)
- PLSCR2 (phospholipid scramblase 2)
- HNRNPA3 (heterogeneous nuclear ribonucleoprotein A3)
- PRCP (prolylcarboxypeptidase)
- IKBKE (inhibitor of nuclear factor kappa B kinase subunit epsilon)
- IPO5 (importin 5)
- EED (embryonic ectoderm development)
- TAF1A (TATA-box binding protein associated factor, RNA polymerase I subunit A)
- ATP11A (ATPase phospholipid transporting 11A)
- ARID5B (AT-rich interaction domain 5B)
- PPIL2 (peptidylprolyl isomerase like 2)
- NPR1 (natriuretic peptide receptor 1)
- ATXN2L (ataxin 2 like)
- CCDC30 (coiled-coil domain containing 30)
- KIF5C (kinesin family member 5C)
- HNRNPH3 (heterogeneous nuclear ribonucleoprotein H3)
- CERS4 (ceramide synthase 4)
- ARSD (arylsulfatase D)
- CA4 (carbonic anhydrase 4)
- KCNJ3 (potassium inwardly rectifying channel subfamily J member 3)
- HNF4G (hepatocyte nuclear factor 4 gamma)
- CYTH1 (cytohesin 1)
- CETN2 (centrin 2)
- HDAC6 (histone deacetylase 6)
- AKR1B1 (aldo-keto reductase family 1 member B)
- CACNG5 (calcium voltage-gated channel auxiliary subunit gamma 5)
- HOMER2 (homer scaffold protein 2)
- ZNF768 (zinc finger protein 768)
- ZXDB (zinc finger X-linked duplicated B)
- LMO4 (LIM domain only 4)
- SYK (spleen associated tyrosine kinase)
- ATXN10 (ataxin 10)
- NUSAP1 (nucleolar and spindle associated protein 1)
- WASHC3 (WASH complex subunit 3)
- KCND3 (potassium voltage-gated channel subfamily D member 3)
- LDB3 (LIM domain binding 3)
- PRKAG2 (protein kinase AMP-activated non-catalytic subunit gamma 2)
- ADAMTS7 (ADAM metallopeptidase with thrombospondin type 1 motif 7)
- CCDC59 (coiled-coil domain containing 59)
- UBQLN2 (ubiquilin 2)
- CACNG4 (calcium voltage-gated channel auxiliary subunit gamma 4)
- ARHGAP22 (Rho GTPase activating protein 22)
- NALF1 (NALCN channel auxiliary factor 1)
- PTMA (prothymosin alpha)
- EZH2 (enhancer of zeste 2 polycomb repressive complex 2 subunit)
- NRP1 (neuropilin 1)
- ATP1A1 (ATPase Na+/K+ transporting subunit alpha 1)
- TCF12 (transcription factor 12)
- ATF1 (activating transcription factor 1)
- LIMCH1 (LIM and calponin homology domains 1)
- PRPF18 (pre-mRNA processing factor 18)
- TM4SF1 (transmembrane 4 L six family member 1)
- AP2S1 (adaptor related protein complex 2 subunit sigma 1)
- LOXL3 (lysyl oxidase like 3)
- GJD2 (gap junction protein delta 2)
- GPR107 (G protein-coupled receptor 107)

Down-regulated or lower (93):
- GFPT1 (glutamine--fructose-6-phosphate transaminase 1)
- TUBB6 (tubulin beta 6 class V)
- GTF2E2 (general transcription factor IIE subunit 2)
- KXD1 (KxDL motif containing 1)
- ELAVL1 (ELAV like RNA binding protein 1)
- CENPC (centromere protein C)
- ASGR1 (asialoglycoprotein receptor 1)
- NOSIP (nitric oxide synthase interacting protein)
- APIP (APAF1 interacting protein)
- CES2 (carboxylesterase 2)
- AGXT (alanine--glyoxylate aminotransferase)
- CYP2E1 (cytochrome P450 family 2 subfamily E member 1)
- NT5DC2 (5'-nucleotidase domain containing 2)
- FAM163A (family with sequence similarity 163 member A)
- EPS8L1 (EPS8 signaling adaptor L1)
- TP53BP1 (tumor protein p53 binding protein 1)
- HLTF (helicase like transcription factor)
- DDX3X (DEAD-box helicase 3 X-linked)
- FOXO4 (forkhead box O4)
- ABCA2 (ATP binding cassette subfamily A member 2)
- FAP (fibroblast activation protein alpha)
- CCL8 (C-C motif chemokine ligand 8)
- DNASE1L1 (deoxyribonuclease 1 like 1)
- ACSL1 (acyl-CoA synthetase long chain family member 1)
- FLAD1 (flavin adenine dinucleotide synthetase 1)
- AKR1C1 (aldo-keto reductase family 1 member C1)
- CRY2 (cryptochrome circadian regulator 2)
- CREBZF (CREB/ATF bZIP transcription factor)
- GBX2 (gastrulation brain homeobox 2)
- RECK (reversion inducing cysteine rich protein with kazal motifs)
- DSP (desmoplakin)
- ARPP19 (cAMP regulated phosphoprotein 19)
- HEBP1 (heme binding protein 1)
- C3 (complement C3)
- TMEM258 (transmembrane protein 258)
- GRN (granulin precursor)
- EIF5B (eukaryotic translation initiation factor 5B)
- BAHD1 (bromo adjacent homology domain containing 1)
- MELK (maternal embryonic leucine zipper kinase)
- RNPS1 (RNA binding protein with serine rich domain 1)
- CHIC2 (cysteine rich hydrophobic domain 2)
- EML3 (EMAP like 3)
- RFC2 (replication factor C subunit 2)
- PCM1 (pericentriolar material 1)
- APRT (adenine phosphoribosyltransferase)
- RPA1 (replication protein A1)
- GPX1 (glutathione peroxidase 1)
- NUS1P3 (NUS1 pseudogene 3)
- ANAPC5 (anaphase promoting complex subunit 5)
- CEACAM5 (CEA cell adhesion molecule 5)
- AMBN (ameloblastin)
- ABCG1 (ATP binding cassette subfamily G member 1)
- PTK2B (protein tyrosine kinase 2 beta)
- ADGRB1 (adhesion G protein-coupled receptor B1)
- CD8A (CD8 subunit alpha)
- CEP97 (centrosomal protein 97)
- IGHM (immunoglobulin heavy constant mu)
- PVRIG (PVR related immunoglobulin domain containing)
- CPNE6 (copine 6)
- WASHC4 (WASH complex subunit 4)
- APEH (acylaminoacyl-peptide hydrolase)
- CLEC1B (C-type lectin domain family 1 member B)
- ADAM28 (ADAM metallopeptidase domain 28)
- BBS4 (Bardet-Biedl syndrome 4)
- ADH5 (alcohol dehydrogenase 5 (class III), chi polypeptide)
- IGFBP3 (insulin like growth factor binding protein 3)
- HFE (homeostatic iron regulator)
- EPB41L1 (erythrocyte membrane protein band 4.1 like 1)
- ALDOA (aldolase, fructose-bisphosphate A)
- MAPKAPK2 (MAPK activated protein kinase 2)
- H2BC8 (H2B clustered histone 8)
- BNC2 (basonuclin zinc finger protein 2)
- BABAM2 (BRISC and BRCA1 A complex member 2)
- DYNC2LI1 (dynein cytoplasmic 2 light intermediate chain 1)
- CD86 (CD86 molecule)
- ALDH9A1 (aldehyde dehydrogenase 9 family member A1)
- PPP1R17 (protein phosphatase 1 regulatory subunit 17)
- HSPH1 (heat shock protein family H (Hsp110) member 1)
- CASKIN2 (CASK interacting protein 2)
- ZNF586 (zinc finger protein 586)
- GAR1 (GAR1 ribonucleoprotein)
- NPEPL1 (aminopeptidase like 1)
- LYRM1 (LYR motif containing 1)
- CAMK2B (calcium/calmodulin dependent protein kinase II beta)
- CDC45 (cell division cycle 45)
- CRB1 (crumbs cell polarity complex component 1)
- HLF (HLF transcription factor, PAR bZIP family member)
- NRG1 (neuregulin 1)
- FEV (FEV transcription factor, ETS family member)
- AMZ2 (archaelysin family metallopeptidase 2)
- ARPC2 (actin related protein 2/3 complex subunit 2)
- DMAC2L (distal membrane arm assembly component 2 like)
- CAT (catalase)
